Organism: Homo sapiens
Source: Harmonizome dataset LINCS L1000 CMAP CRISPR Knockout Consensus Signatures
Set type: gene perturbation
Association: gene-gene associations by differential expression of gene A following perturbation of gene B
Measurement: gene expression by L1000 assay

Increased expression (249):
OLFM4, STEAP1, TMEM158, ZBTB18, RPS4Y1, HS2ST1, RPA3, FASN, NTS, MAD2L1, PCP4, NEK2, CHI3L1, PRKACB, LGR5, DCXR, LEF1, PPP3CA, REG3A, REG1A, SERPINF1, CPB1, NUSAP1, POLE2, DEGS1,
OIP5, FADS1, SCD, ASRGL1, FABP1, CCNB2, TPSAB1, THAP12, NPM3, RARRES1, ITGB3BP, COMMD8, PPA2, LBR, RACGAP1, PLN, INSIG1, RAPSN, DEFA6, CD320, CLGN, SEC23A, IPO13, DEFA5, GREM1,
HCRT, TOB1, TMX1, PLOD2, NCAPD3, PRDX2, IGFBP5, NMU, COL1A2, ATF1, ST6GAL1, NHS, SLC37A4, ACAT2, ELOVL6, CDC7, CHN2, TARDBP, TMX4, LCN2, RTN1, PRKCB, RAD51AP1, MAOA, TMSB15A,
PRIM1, GNA11, DCK, SPA17, HADHA, GGH, SORD, AKAP7, DBF4, IGFBP1, APOC1, SUZ12, NIPSNAP2, AKR7A2, TMEM106C, PIR, TMEM106B, DHCR24, CALD1, ELOVL5, THYN1, SKP2, ITGAE, HBB, FGFR3,
ACP3, FBXO5, NRGN, CAMP, KLRB1, RSL24D1, CLCA1, SSX2IP, CXADR, RNASE6, PDZRN3, HAT1, G3BP2, HLA-DPA1, MIOS, HMGB2, CBX3, CDK1, PID1, REG1B, SC5D, IARS2, CLEC10A, FGL2, RDH11,
NSL1, SPC25, MYH11, AGPAT5, ABHD10, DPYD, CLEC2B, RNF43, COL4A5, ABCC4, TRMT5, RERE, EFHC2, PLA2G12A, LEPR, PSMA2, DLGAP5, PTGER3, ACTL6A, APOB, CPVL, CDC42EP3, CCNF, KLHDC2, ECT2,
SERINC5, ASPM, UGT2B17, SAXO6, TWF1, TIMELESS, TMEM231, TNC, DES, COXFA4, CLC, NUP37, PLA2G7, DPYSL3, SLC6A8, FCER1A, CAAP1, ARL4A, SRGN, ANKRD49, CD209, GLB1L2, MOK, NDUFB6, FABP6,
FOXM1, CNN3, HSD11B1, EPS8, KIF15, CNN1, ACSL5, DHCR7, KYAT3, STOML2, LRIG1, ADAMDEC1, KIF18B, MEIS2, MDFIC, GINS1, GCHFR, PDLIM3, SLCO1B3, PIMREG, CCR2, PSRC1, PRKAR2B, RLIG1, TEX30,
DUT, CHKB, H2AX, WFDC2, GCA, GZMA, RMI1, APIP, RSBN1, AMD1, MANSC1, SNX10, PPP2R3C, FUBP1, SRP9, DNA2, FAM111A, ALDOC, CSTF2T, PLAAT4, LSM6, PLAT, SLC26A2, ALDH3A2, AURKA,
BIRC5, CEP57, USP1, TFAM, SELENOF, SNX13, VRK1, CADPS2, EFCAB11, HOXA10, CENPU, FANCG, TOP2A, NOTCH2, MMP12, SDHAF3, CD302, IDO1, COPS4, ABCB6, AZF1, HMGN4, DGKZ, GNG10

Decreased expression (250):
CRYAB, IFI27, HSPA1A, SPRED2, HSPB1, RFTN1, CDKN1A, IFIT1, MVP, MX1, ISG15, CLTB, IL32, HSPB8, RELB, XPO7, BMP2, KLF6, ZMAT3, TNNC1, HMOX1, KRT14, TNIP1, ECM1, IFIT3,
LGALS3BP, IFI6, MX2, KRT16, ATF3, IFI44L, ASS1, CCN2, GPRC5A, CRABP2, KRT7, MYBPC1, SERPINB2, DHRS2, DNAJB2, TNFRSF10B, BCL3, TRIM16, IRF7, ABLIM1, AQP3, RABAC1, SERPINB1, ISG20, EEF1A2,
SCEL, RAB11FIP1, PHLDA2, PHLDA1, LYPD3, S100A14, SPRR3, EGR1, SPRR1B, TNFSF10, NFKBIA, TUBB2B, POLDIP2, SLPI, HOPX, GAB2, RSAD2, QPRT, MT1X, EPS8L2, PDZK1IP1, TENT5A, TRIM22, TM4SF1, PXDN,
PLK2, TRIP6, OAS1, GSTP1, HLA-B, EMP1, SIK1, KLK10, TUFT1, MIR22HG, S100A11, IER5, TNFRSF12A, ALOX5AP, PLAUR, RAPGEF2, HBEGF, TOX, CTSD, COG7, CD55, GRN, ID3, OXTR, SPRR1A,
CRCT1, SLC2A10, PFKFB3, KRT17, OPTN, AIM2, DSP, RHCG, BAMBI, P4HA2, GPX3, FOLR1, AKR1B10, FLRT3, MYOF, MAFF, NEBL, IFIH1, SLC18A1, MAL, SAMD9, PPP1R15A, TUBB2A, TPM4, CLIC3,
KCNJ15, KLF4, ADM, CAPG, SPRR2B, S100A7, RRAD, NDRG4, TICAM1, TIPARP, LAMP3, BEX4, RBMS1, FOSL2, OAS2, FOSL1, TRAF3IP2, CDA, CXCL13, MGLL, FSTL3, NEDD9, HSPH1, DUSP5, VAMP8,
LAMB3, OLFML2A, BST2, PSMB8, FABP7, XIC, TMPRSS11E, RHBDF1, KRT13, OASL, DRAM1, KRT6A, AMOTL2, UBE2H, ACTA2, TIMM22, FHL2, ACTA1, SP110, MCL1, HSP90AA1, EZR, ABAT, CAPNS1, PDLIM2,
IFI35, MAST4, AMDHD2, EDN1, SERPINB5, EGFL6, PLOD3, GADD45A, INAVA, PALLD, CTSE, AOC1, KCNJ16, MT2A, FBN2, PSAP, DUSP4, LY6D, SULT1A1, UBE2L6, PIEZO2, ALDH3B1, RIGI, RHOF, BBOX1,
RUNX1, PNMA2, ZYX, NKX2-1, IFITM1, ADA, INPP4B, MYO6, ACTN4, DAPK1, LAMC2, SMAD3, DKK1, KLHL41, IL1RN, ZFP36, DEFB1, ZBED2, CRABP1, PTHLH, AK1, REEP5, SLC6A14, RGS13, SERPINA5,
TNNT1, IGFBP6, KRT23, ETHE1, MBNL2, LCP1, VPREB1, NEAT1, RIOK3, SEMA3B, GABARAPL1, TAP1, AHSA1, PRDX1, SOWAHC, TFF2, ITPKC, MALL, EPB41L3, TIMP2, RASSF2, MT1HL1, TRIM29, BAG3, SQSTM1

Gene list: C5AR1
complement component 5a receptor 1.  (NCBI Entrez Gene Database, 728)
Link: https://ncbi.nlm.nih.gov/gene/728
